# Dabrafenib_KATO III

Organism: Homo sapiens
Source: Harmonizome dataset Tahoe Therapeutics Tahoe 100M Perturbation Atlas
Set type: drug perturbation
Association: gene-drug perturbation associations by differential expression of gene following drug perturbation
Measurement: gene expression by RNA-seq

Dabrafenib perturbation in KATO III cell line (Tahoe Therapeutics)

Increased expression (100):
CTNNB1, HSP90AA1, MYH9, SPTBN1, HSP90AB1, MUC17, PPP1R15A, MBNL2, APLP2, RPL19, DSPP, RNF213, SEPTIN9, MACC1, LMO7, KRT18, ITGA2, HNRNPA1, MYOF, RPS12, MBNL1, PLEC, PTPRK, ACTN4, ASPH,
SPTAN1, AKAP13, LPP, SMAD3, ZSWIM6, FAT1, FNDC3B, LCN2, TMC5, EEF1G, PABPC1, DSTN, EIF2AK2, EXT1, NEDD4L, HSPA8, B2M, NFE2L1, NCEH1, DST, EEF2, EEPD1, CALR, GOLGB1, RPL7,
KRT19, LOC102724023, FTL, ATXN1, KLF5, HNRNPA2B1, PCBP2, PDLIM5, MPRIP, TMSB4X, FLNA, SNX9, TIPARP, MACF1, RPS3, MGAT5, HYOU1, RALGAPA2, EZR, TJP1, SHB, TMF1, LIMA1, CRIM1, ENO1,
SYNE2, SET, NUMA1, GDA, EFNB2, SP100, BRD2, ANXA1, ANXA11, HUWE1, DNAJA1, RBM47, CTNND1, LASP1, MYH14, HIVEP2, NUPR1, LRRC59, CLDN4, SPCS2, MCL1, FLNB, ATF5, RPS17, CEMIP2

Decreased expression (100):
NPSR1 HSPA5 GMDS HSP90B1 GAPDH TMSB10 PTMA WDR45B CEACAM6 AGR2 FGFR2 H1-0 S100A10 PDIA3 SCD S100A6 IARS1 EMP1 CEACAM5 HSD17B12 CD55 ASNS TMEM123 GNAS EHBP1
TAX1BP1 ANLN GARS1 ACACA RPL35A CD2AP RBM39 DLG1 ZCCHC7 TPT1 RAB1A PPIB SMC4 KPNB1 GPX2 SLC7A11 RPS21 WSB1 WARS1 THOC2 CHCHD2 SLC6A14 NF1 TAF1D SLC38A1
TFRC MSI2 HMGB1 DDX5 ARL6IP1 DEK AP3B1 S100A9 NUCKS1 MORF4L2 GFPT1 RPL34 RRBP1 KDM3A ITFG1 CEP95 UBE3C RPL38 ACTG1 RPL8 RPS24 INSIG1 RPS6 CBL MTHFD1L
ARFGEF2 ANKHD1 HMGCS1 FAF1 TFF2 MON2 GPHN BIRC6 RAB2A CEMIP MDK PPDPF UGGT2 GLG1 EPCAM RNF168 FOXK2 STAU1 EIF4G3 FDFT1 NPC1 LLGL2 FUS P4HA1 NECTIN2
